# GPR114 knockdown 96h HT29

Organism: Homo sapiens
Source: Enrichr library L1000 Kinase and GPCR Perturbations
Set type: genes differentially expressed after knockdown, knockout, mutation or overexpression of the named gene
Resource: https://clue.io/

Up-regulated or higher (300):
EIF3J, BTBD7, FSHR, TMEM223, MARS1, LMF2, OR5I1, FRS3, PLXNB2, TDRD1, VPS26C, CACNA2D1, MTHFD2, NCKAP1, DNAJB12, METTL8, RPAP1, EMP1, TRMU, RPS2, CBL, UBFD1, MT1E, MINK1, PPP6R2,
SPRED2, CAPN2, STAM2, AOC4P, CHRD, PPIAL4A, IFNGR1, KRT75, LLGL1, CSF2RA, TGFBRAP1, TNPO3, BAK1, RABEPK, LRRC59, RORB, PIGR, NDC1, FBXO42, GBX1, PEF1, GPR173, KLHL28, RUNDC3A, RRP1,
TUBB6, KATNIP, CD2, ZNF613, SERPINA3, SLC25A28, C1QTNF1, MPHOSPH6, OMG, TOP3B, RFPL3, DGCR11, MMP20, SLC6A11, TOR3A, THAP11, TCOF1, OR2H2, H1-5, CANT1, ZNF814, MRPS10, ADGRL1, BBOX1, NNMT,
ATN1, NSFL1C, IBTK, CEACAM8, HDAC4, TUB, TRPV5, TBX10, MAFK, POF1B, DENR, RRP1B, LEP, FASTKD4, POLE3, FGF6, DLX2, PAK3, UBQLN2, UTP6, CEACAM4, CD244, H2AC16, PRPSAP1, SOHLH2,
HOXB9, PHYHIP, PLPPR4, PEX5, STOML1, HNRNPH3, BAZ2A, ZNF263, VPS45, ISCU, PLP2, CHRNA10, ZBTB7A, CDH3, DDX47, PDCD10, WDR59, SRY, APOB, TNFSF10, NDUFAB1, LRRC36, SLC20A2, GLI2, CHAT,
HCRTR1, RAB40C, LRIT1, SLC29A2, PDE1B, IGHMBP2, ITGAX, TMPRSS15, SEPTIN4, RANGAP1, FTSJ3, CYP2C8, PTCH2, SCLY, FAM120C, NOL12, UBXN2B, WNT8B, NCK1, COLEC12, DPH2, MMACHC, NEUROD1, MED16, VGLL1,
DCP1A, S1PR1, DEF6, VPS11, EIF3M, PPFIA2, PCDHB17P, PCDH17, KCNIP2, GAD2, INO80B, EIPR1, LIPE, ST20, MKRN7P, AMBN, LCK, CABP5, STK10, HNF1B, ILRUN, RNF126, H4C6, PSMC5, HOXA3,
CBLB, PTCD3, POU6F1, TTC4, NDOR1, TMT1A, PLAAT2, SPP1, PRRG2, QRSL1, SV2C, C11orf16, MATN1, ST8SIA5, GLMN, UBR2, MIER2, GPR50, PRB3, SMAD5-AS1, CC2D1A, CDK5RAP2, ABO, NIPAL2, ACOX3,
DEGS1, APOH, MBD4, PHGDH, TGM5, FSTL4, KIF2A, P2RX2, MRPL35, GRIN2D, GCN1, PIKFYVE, TOP3A, ATF4, FAM76A, CIITA, CACNA1E, MTF2, SMARCD1, CTLA4, LPGAT1, CENPT, SDHC, GSTA3, PCDHA5,
TACR1, EMILIN2, KIR2DL2, LRRC61, PCID2, MXI1, ONECUT1, FANCA, SDHB, GRM5, CHPF, S100G, BDNF, MAP4K1, ARHGAP15, SERPING1, DSCC1, TEX28, ACKR5, THAP7, PNMA2, FAH, SCUBE3, TNFRSF9, TOX4,
ABCG5, NFATC3, ABHD6, IRF2BP1, MOK, GPER1, PRICKLE3, H4C2, HFE, PBOV1, LZTS3, WDR74, SSRP1, MRAS, TXLNA, SVEP1, PDCD11, DLGAP1, FPR2, CAB39L, ZNF35, TNS4, ERN1, SMG7-AS1, SEC63,
GFER, NEUROD6, AVPR1A, MEGF8, LOC100506571, IL23A, H4C1, SCN3A, GGA1, TCF3, IL5RA, POLR1C, MAP1A, DNAL4, CTRL, PRKD1, MT1G, ERI2, WDTC1, SETD4, AANAT, TMPRSS2, TAP2, MTFR1, GTPBP1

Down-regulated or lower (300):
PKM, PNLIP, SNTA1, PDE1A, AKR1D1, CD226, PCDHB3, LRRC23, FAF2, CR1, KRT35, PRR7, TGFB2, SASH3, GYS1, SPRR1B, RP2, DOCK9, CPLX2, CD3E, GNPDA1, CD28, BTN2A1, FAT2, PDLIM7,
SPANXC, MCC, GTF2E2, GNAI2, CDC20, IFNAR2, MDH2, CLUL1, LINC00260, PTPN12, GP1BB, PRPF8, SERGEF, CLCNKB, SOX30, RPS13, TRIM26, RERE, MAP2K4, TCAF1, ZFPL1, N4BP1, SZRD1, ADRA1A, KRTAP5-8,
ASTE1, ZKSCAN1, G6PC1, NPR2, ADAM7, JAK3, SRPRA, PIK3CG, NEIL1, DDX19A, CRYBA2, PDS5B, TP53AIP1, DNMT3L, NOL10, TRIB2, TNIP2, ITGB3, XRCC1, PLEKHA2, ZNF428, HGC6.3, HACD3, RPS6KA1, COA1,
IL16, SERTAD2, TPT1, TBL1Y, GARNL3, FBLN2, CD6, ZFY, HOXB5, RAB15, GSTM2, PSMB6, RPL19, LARP4B, SAFB, CSF2, NT5C, ALDH3B2, DSN1, RAB2A, PAH, NSUN6, MTMR1, LSM14B, PER3,
KRT76, PSMB7, GMEB1, EPPIN, SH2D1A, ELAC1, NPTXR, CALCB, OR1G1, IRF4, DNM1, RPS10, ELK4, CHRNA9, EIF4G2, EIF3F, CPVL, POLR2I, TEX261, SPN, PANK4, CRTAM, RTF1, RELB, KIAA0319L,
POLR1G, KRT37, OPLAH, GRM1, TSEN2, CYP4A22, OAZ2, NOP14-AS1, SMARCA4, CT62, EEA1, CDC40, FBLN5, MAK, COPA, SPRING1, CLSTN1, EXO1, LTA, MYO3A, ZBTB43, MAPK13, ACO1, SIRT3, NCSTN,
RPL23A, MUC5AC, RPL13P5, RLF, ST3GAL4, IGFALS, TIMM9, RPIA, NEMF, NECTIN2, RARB, USP11, POLR2B, GNGT1, RPL41, NPAS3, PARD6B, EXTL3, ZBTB33, RECQL4, TFPT, POMZP3, IL19, RAMP3, KRT83,
SND1, SLC22A14, GSK3A, KHDRBS1, NAGLU, FYCO1, DPY19L1P1, PCDHB12, RRAGD, NOSIP, UQCRFS1, TRIM68, CNTLN, NLGN4Y, KCTD5, CHERP, IL36G, RAD51B, RNLS, PIAS3, UEVLD, EDDM3A, PTBP1, SPIDR, GDF9,
DTL, CTCF, PRMT2IP, TNKS, ZNF75D, GP5, N4BP2L2-IT2, SAE1, TCL6, TGM1, GSTM1, KDM3A, CYP2R1, TRRAP, INPP1, PIK3R3, ATP6AP1, AGFG2, EXPH5, PHF3, LINC01558, SHC3, DCUN1D4, SCT, PIGC,
ATP5F1C, IFNB1, PTGER2, TNFRSF21, CLTB, GTF2H1, PSMD1, CEP76, DENND4C, SUPT20H, ASIC4, LGALS8, NEUROG1, KDM5A, IVNS1ABP, MED12, DUOX1, SLC35H1, CCR10, DLC1, ZFP64, SMO, TMF1, EMSY, KBTBD4,
NCOR2, KCNA4, RPS6, PDPR, ASTN1, POLR2J, C14orf93, RCOR3, PYHIN1, ROR1, KIAA1549L, KLHL11, RUVBL2, GAPDH, NFKB2, SLC9A6, RPL9, FAM182B, SH3BGR, DPY19L2P2, NPAT, SLC10A3, PITX2, MYEF2, IST1,
FER, TMEM160, RNF185, SEMA3B, AMOT, PRR3, GRIA4, ELF1, RPL27, UBXN7, OPRM1, CD5, PCIF1, RPL24, LEPR, PSMC2, TBX4, SLA, ZNF14, RPS24, CEP135, H3C6, CDKAL1, PGK1, MID1
